androsterone-2650
Homo sapiens, Harmonizome dataset CMAP Signatures of Differentially Expressed Genes for Small Molecules

Set type: small molecule perturbation
Association: gene-small molecule associations by differential expression of gene following small molecule perturbation
Measurement: gene expression by microarray

Increased expression (100):
- ABCA7 (ATP binding cassette subfamily A member 7)
- ADAM20 (ADAM metallopeptidase domain 20)
- ADAM3A (ADAM metallopeptidase domain 3A (pseudogene))
- AKAP11 (A-kinase anchoring protein 11)
- ALDH4A1 (aldehyde dehydrogenase 4 family member A1)
- ALDOB (aldolase, fructose-bisphosphate B)
- ARHGEF1 (Rho guanine nucleotide exchange factor 1)
- ARHGEF5 (Rho guanine nucleotide exchange factor 5)
- ATXN3 (ataxin 3)
- B3GNT3 (UDP-GlcNAc:betaGal beta-1,3-N-acetylglucosaminyltransferase 3)
- B9D2 (B9 domain containing 2)
- BICDL1 (BICD family like cargo adaptor 1)
- CAMK2B (calcium/calmodulin dependent protein kinase II beta)
- CAPN10 (calpain 10)
- CASQ1 (calsequestrin 1)
- CCKAR (cholecystokinin A receptor)
- CDH6 (cadherin 6)
- CHST4 (carbohydrate sulfotransferase 4)
- CNKSR1 (connector enhancer of kinase suppressor of Ras 1)
- COL6A1 (collagen type VI alpha 1 chain)
- CPNE7 (copine 7)
- DDX28 (DEAD-box helicase 28)
- DVL3 (dishevelled segment polarity protein 3)
- EHBP1L1 (EH domain binding protein 1 like 1)
- EHD2 (EH domain containing 2)
- ENO3 (enolase 3)
- ERCC2 (ERCC excision repair 2, TFIIH core complex helicase subunit)
- EVPL (envoplakin)
- EXPH5 (exophilin 5)
- EXTL1 (exostosin like glycosyltransferase 1)
- FAM30A (family with sequence similarity 30 member A)
- FBXW7 (F-box and WD repeat domain containing 7)
- FKBP8 (FKBP prolyl isomerase 8)
- GALNT8 (polypeptide N-acetylgalactosaminyltransferase 8)
- GFER (growth factor, augmenter of liver regeneration)
- GNA15 (G protein subunit alpha 15)
- GP1BA (glycoprotein Ib platelet subunit alpha)
- GPLD1 (glycosylphosphatidylinositol specific phospholipase D1)
- HCFC1 (host cell factor C1)
- HCN2 (hyperpolarization activated cyclic nucleotide gated potassium and sodium channel 2)
- HLA-DQB1 (major histocompatibility complex, class II, DQ beta 1)
- HNRNPA3P1 (heterogeneous nuclear ribonucleoprotein A3 pseudogene 1)
- HOXC8 (homeobox C8)
- HPS1 (HPS1 biogenesis of lysosomal organelles complex 3 subunit 1)
- IGL (immunoglobulin lambda locus)
- IKBKE (inhibitor of nuclear factor kappa B kinase subunit epsilon)
- ITM2C (integral membrane protein 2C)
- KANSL1L (KAT8 regulatory NSL complex subunit 1 like)
- LRCH4 (leucine rich repeats and calponin homology domain containing 4)
- LTB4R (leukotriene B4 receptor)
- MAPK8 (mitogen-activated protein kinase 8)
- MCTP2 (multiple C2 and transmembrane domain containing 2)
- MON1B (MON1 vesicular trafficking associated B)
- MTCP1 (mature T cell proliferation 1)
- MTMR8 (myotubularin related protein 8)
- MYF5 (myogenic factor 5)
- MYL5 (myosin light chain 5)
- NCOR2 (nuclear receptor corepressor 2)
- NCR2 (natural cytotoxicity triggering receptor 2)
- NDST1 (N-deacetylase and N-sulfotransferase 1)
- NLE1 (notchless homolog 1)
- NOD1 (nucleotide binding oligomerization domain containing 1)
- NOS1 (nitric oxide synthase 1)
- NOS1AP (nitric oxide synthase 1 adaptor protein)
- NTF3 (neurotrophin 3)
- ONECUT2 (one cut homeobox 2)
- PCNX2 (pecanex 2)
- PDIA2 (protein disulfide isomerase family A member 2)
- PDLIM4 (PDZ and LIM domain 4)
- PHOX2B (paired like homeobox 2B)
- PIDD1 (p53-induced death domain protein 1)
- PIGR (polymeric immunoglobulin receptor)
- PLA2G4C (phospholipase A2 group IVC)
- POMT2 (protein O-mannosyltransferase 2)
- PPP2R3B (protein phosphatase 2 regulatory subunit B''beta)
- PPP2R5B (protein phosphatase 2 regulatory subunit B'beta)
- PRSS50 (serine protease 50)
- PTAFR (platelet activating factor receptor)
- PTGIS (prostaglandin I2 synthase)
- PURA (purine rich element binding protein A)
- RAB3A (RAB3A, member RAS oncogene family)
- RRP12 (ribosomal RNA processing 12 homolog)
- SAYSD1 (SAYSVFN motif domain containing 1)
- SKIC8 (SKI8 subunit of superkiller complex)
- SLC25A21 (solute carrier family 25 member 21)
- SLC7A1 (solute carrier family 7 member 1)
- SPTAN1 (spectrin alpha, non-erythrocytic 1)
- SPTBN2 (spectrin beta, non-erythrocytic 2)
- SRP72 (signal recognition particle 72)
- SUPT6H (SPT6 homolog, histone chaperone and transcription elongation factor)
- TBX6 (T-box transcription factor 6)
- TCF7L2 (transcription factor 7 like 2)
- TMEM53 (transmembrane protein 53)
- TNFAIP2 (TNF alpha induced protein 2)
- TRA (T cell receptor alpha locus)
- TRD (T cell receptor delta locus)
- TRIM10 (tripartite motif containing 10)
- TUBA3C (tubulin alpha 3c)
- WHRN (whirlin)
- ZYX (zyxin)

Decreased expression (98):
- ACTR8 (actin related protein 8)
- ADGRE5 (adhesion G protein-coupled receptor E5)
- ALOX12P2 (arachidonate 12-lipoxygenase pseudogene 2)
- ALPK1 (alpha kinase 1)
- ANKFY1 (ankyrin repeat and FYVE domain containing 1)
- ANKRA2 (ankyrin repeat family A member 2)
- APBB3 (amyloid beta precursor protein binding family B member 3)
- ARRB1 (arrestin beta 1)
- AZI2 (5-azacytidine induced 2)
- BAX (BCL2 associated X, apoptosis regulator)
- BCORL1 (BCL6 corepressor like 1)
- BRIP1 (BRCA1 interacting DNA helicase 1)
- C1QTNF3 (C1q and TNF related 3)
- C22orf46P (chromosome 22 open reading frame 46, pseudogene)
- C5AR2 (complement C5a receptor 2)
- CABYR (calcium binding tyrosine phosphorylation regulated)
- CASP3 (caspase 3)
- CD79B (CD79b molecule)
- CHRNA5 (cholinergic receptor nicotinic alpha 5 subunit)
- CHST10 (carbohydrate sulfotransferase 10)
- CHST11 (carbohydrate sulfotransferase 11)
- CLDN15 (claudin 15)
- CNGB3 (cyclic nucleotide gated channel subunit beta 3)
- CNNM1 (cyclin and CBS domain divalent metal cation transport mediator 1)
- COMMD10 (COMM domain containing 10)
- COX6A2 (cytochrome c oxidase subunit 6A2)
- DHX35 (DEAH-box helicase 35)
- DUSP13B (dual specificity phosphatase 13B)
- EFNA3 (ephrin A3)
- EGLN3 (egl-9 family hypoxia inducible factor 3)
- EIF2S3 (eukaryotic translation initiation factor 2 subunit gamma)
- ERCC4 (ERCC excision repair 4, endonuclease catalytic subunit)
- F8 (coagulation factor VIII)
- FMOD (fibromodulin)
- GATC (glutamyl-tRNA amidotransferase subunit C)
- GDAP1 (ganglioside induced differentiation associated protein 1)
- GINS4 (GINS complex subunit 4)
- GIT1 (GIT ArfGAP 1)
- GNA13 (G protein subunit alpha 13)
- GNG4 (G protein subunit gamma 4)
- GTF2H3 (general transcription factor IIH subunit 3)
- GTF2I (general transcription factor IIi)
- GUSBP3 (GUSB pseudogene 3)
- H2BC10 (H2B clustered histone 10)
- H2BC11 (H2B clustered histone 11)
- HGSNAT (heparan-alpha-glucosaminide N-acetyltransferase)
- HLA-J (major histocompatibility complex, class I, J (pseudogene))
- IDI2-AS1 (IDI2 antisense RNA 1)
- IER3IP1 (immediate early response 3 interacting protein 1)
- KIZ (kizuna centrosomal protein)
- KLHL25 (kelch like family member 25)
- KMT5A (lysine methyltransferase 5A)
- LIG4 (DNA ligase 4)
- LIN7A (lin-7 cell polarity scaffold A)
- LINC00339 (long independently transcribed non-coding RNA 339)
- LRRC49 (leucine rich repeat containing 49)
- LY6G6C (lymphocyte antigen 6 family member G6C)
- MANEA (mannosidase endo-alpha)
- MATCAP2 (microtubule associated tyrosine carboxypeptidase 2)
- MBTPS2 (membrane bound transcription factor peptidase, site 2)
- METTL16 (methyltransferase 16, RNA N6-adenosine)
- MFSD11 (major facilitator superfamily domain containing 11)
- MORC3 (MORC family CW-type zinc finger 3)
- MXD3 (MAX dimerization protein 3)
- NR1D2 (nuclear receptor subfamily 1 group D member 2)
- NRGN (neurogranin)
- NUDT13 (nudix hydrolase 13)
- PCDHB3 (protocadherin beta 3)
- PDK1 (pyruvate dehydrogenase kinase 1)
- PEX26 (peroxisomal biogenesis factor 26)
- PHC1 (polyhomeotic homolog 1)
- PLEKHB1 (pleckstrin homology domain containing B1)
- PLEKHM2 (pleckstrin homology and RUN domain containing M2)
- PLPP2 (phospholipid phosphatase 2)
- PRKACG (protein kinase cAMP-activated catalytic subunit gamma)
- PTCD2 (pentatricopeptide repeat domain 2)
- PYGB (glycogen phosphorylase B)
- SCML1 (Scm polycomb group protein like 1)
- SCYL2 (SCY1 like pseudokinase 2)
- SLC17A5 (solute carrier family 17 member 5)
- SLC25A44 (solute carrier family 25 member 44)
- SLC35A5 (solute carrier family 35 member A5)
- SLC8B1 (solute carrier family 8 member B1)
- SNUPN (snurportin 1)
- STARD5 (StAR related lipid transfer domain containing 5)
- TAF4B (TATA-box binding protein associated factor 4b)
- TMPRSS3 (transmembrane serine protease 3)
- TOMM22 (translocase of outer mitochondrial membrane 22)
- TUT1 (terminal uridylyl transferase 1, U6 snRNA-specific)
- UEVLD (UEV and lactate/malate dehyrogenase domains)
- ULBP2 (UL16 binding protein 2)
- WDR19 (WD repeat domain 19)
- WDR4 (WDR4 tRNA N7-guanosine methyltransferase non-catalytic subunit)
- WLS (Wnt ligand secretion mediator)
- ZFP30 (ZFP30 zinc finger protein)
- ZNF446 (zinc finger protein 446)
- ZNF652 (zinc finger protein 652)
- ZNF816 (zinc finger protein 816)
